Gene set: BRD-K55220938
Species: Homo sapiens
Database: Harmonizome dataset LINCS L1000 CMAP Chemical Perturbation Consensus Signatures
Set type: small molecule perturbation
Association: gene-small molecule associations by differential expression of gene following small molecule perturbation
Measurement: gene expression by L1000 assay

Increased expression (184):
MAGT1, TPMT, OSTM1, MUC3A, DEGS1, HAGH, SCML2, ADAP2, ORC6, SLC31A1, SDF2, SLC6A12, RADX, PPFIA3, TMCO1, SERPINB7, ALDH9A1, PCK1, SLC5A1, BLCAP, SACM1L, RUNDC3B, SH3YL1, HSPA4L, TRIM38,
CDC23, OSBPL8, ACE2, PRRG4, ATP6V1D, CNGB1, YIPF6, NOCT, CYTH4, ARG2, TMEM255A, GIPC2, FBXO3, SLC46A3, LOC283683, RAP1B, PINLYP, CTSW, TAX1BP1, NAT8B, RBMXL2, PPP1R14D, NHS, TMEM51, TRMT2B,
GABARAPL2, DCXR, TSNAX, MAOB, WDR26, PDPN, TUBB4A, RPS15, ISCA1, SNX10, TK1, STK38, SKAP2, CRLF3, SENP5, CYP17A1, NANS, RBBP5, ARVCF, PTH1R, KCNK10, CCDC28A, SUPT4H1, VPS26A, TYROBP,
SEMA6D, GPC4, FOXO4, YIPF1, ITM2A, VPS33A, DHX40, NARF, RND1, CADPS2, CCNT1, ATP6V1E1, SLC13A1, SNAP23, TCP11, CYP27B1, CD300C, FAABTP, ENTPD7, TOR1AIP1, IFI27, PADI2, FOLR3, RLIG1, TBC1D15,
CRYBB2P1, LRRC37A3, CDS1, YPEL5, TSPAN13, SNAP29, RPS6KA1, DUSP26, HBEGF, GDAP2, FAM8A1, PTK2B, DNAJC8, CHI3L1, TERF2IP, ADIPOR1, SLC17A1, SIGLEC7, FCER1G, BTD, TTC38, SHCBP1, PRKACG, YPEL1, REG3A,
CWH43, FMO1, SFI1, LSAMP, ETFDH, NOX4, PPARD, ELAVL4, NDUFA1, ABHD10, MYO9A, ZFAND6, CDKN1C, H2AC25, FYB1, CD46, BTN3A1, CNPY4, BPGM, RAD51AP1, SLC12A1, CENPU, TEX2, TUFT1, MICB,
MEG3, SRP54, MOAP1, TBC1D8B, PLEKHB2, ATP5IF1, PSME2, DBF4B, MMUT, LEPROT, TKTL1, ATP6V0E1, SCPEP1, ZNF468, SEPTIN6, EIF4EBP2, KLK1, SLC7A9, TSPAN7, PPFIBP1, CNIH4, AASS, NOSIP, LIN7B, NDUFA9,
PBLD, TH, IFT20, ERP44, XPNPEP3, SPATA6, EPHA5, CYRIA, MYCT1

Decreased expression (217):
ID1 SERTAD3 UGP2 DAZAP1 DDX54 DVL1 TSKU SMAD7 NOTCH3 SLC9A8 SLC25A15 SPATS2L ATIC NCOR2 STATH HTRA2 SCCPDH EMSY MUC5B IRAK1 LRFN4 TRAF3 SLC29A2 PLEKHA6 CAD
SFN CUL4A TRIP6 GFRA1 NSD2 SERPINB5 STK24 CTBP1 PACS2 BHLHE40 ZNF33B TCERG1 DNASE1L1 JADE2 FBL UBL4A PRB3 MARCKS TLCD3A CROCC IGF1R PRKDC KHNYN PARVB KEAP1
XPC ORC2 SMARCAL1 PIGO TPBG GPR35 CDC42BPB FHL2 IL5RA PLEC KALRN PDIA5 ZNF783 RAD50 INPPL1 HNRNPD NFATC1 KRT7 BATF MYC UPF1 OXSR1 SET PARP3 CYREN
PRB4 TMEM43 ANP32A PMPCA EIF4B MUC5AC SEPTIN11 GPX2 CAMSAP1 CTDSP1 CHST3 TRIM29 PKM CPS1 FSTL4 BRD3 PTPN9 SEPTIN9 BICRAL LARP1 SLC41A3 TNFAIP1 CYP2C19 USP20 BRD3OS
TLK1 FKBP10 CDA PCBP1 U2SURP MGAT4B AHNAK2 PRMT1 FTSJ1 MYO10 TBC1D2 ENO3 HDGF DLX6 SYNE3 CENPB BCAR3 WDR1 CCR7 TBC1D16 AKR1C3 SETBP1 ANP32B PUS1 INPP1
SMYD2 ATP13A1 PKP3 ARHGEF17 ZNF282 KRT18 PLXNB1 SLPI GPN2 HES1 RNF220 CSTPP1 CYP4F11 SLC20A1 AKR1B10 NPM3 STK25 GTF2IRD1 CCDC90B SOX12 TCEA1 PDE6B CREBZF ID3 VRK2
ACTR1B PRR7 WNT2B ZC3H7A OBSL1 TAS2R14 GNG13 BBS1 ZNHIT6 ITPA NUDT13 PGLS DUSP2 HLCS AKR1C1 NDST2 FLNA TRAK1 ERICH1 KDM3B ACVR2B KPNB1 ABCC3 KRT16 MLLT10
SSRP1 QSER1 MICALL1 RHOF LRRC61 AHNAK TMCO6 EPHA2 SZT2 FOXA2 ZC3H4 AIMP2 SENP7 BACE1 LRRC32 SREK1 DCPS TM4SF4 PFAS FAM86B1 COL5A1 PAQR4 RFXANK FAAP100 POLA2
AP2B1 SYNJ2 TNS2 IL21 IFT140 SIPA1L3 STK16 LTBP2 PEA15 SEC24B KCTD15 GCFC2 NARS2 PPP1R13L PRB1 MAN2C1 PRR4
